# Influenza C0021400 mouse GSE3203 sample 85

Organism: Mus musculus
Source: Enrichr library Disease Perturbations from GEO
Set type: genes differentially expressed in disease samples or models against controls
Resource: http://www.ncbi.nlm.nih.gov/geo/

Up-regulated or higher (359):
1110038B12Rik, 1600014C10Rik, 2310001H17Rik, 2310035P21Rik, 2310050P20Rik, 2310066F23Rik, 4632427E13Rik, 4930518I15Rik, 5033418A18Rik, 5330406M23Rik, 5830407E08Rik, 5830407P18Rik, 5830411K21RIK, 5830436I19RIK, 5830456J23Rik, 6030422H21Rik, 6330407A03Rik, 6430537I21Rik, 8030494B02RIK, 9430034N14Rik, 9530029O12Rik, 9630023C09Rik, 9930017N22Rik, A130001G05Rik, A130012E19Rik,
A130071D04Rik, A430108E01RIK, A530088E08Rik, A630072M18Rik, A730059M13Rik, A830091E24, Abcb1a, Ackr3, Adar, Ago2, Agrn, AI451458, AI607873, Aida, Ankfy1, Ankle2, Ankrd49, Ap2s1, Hap1, Asb13, AU014972, AU015263, AW011738, AW555355, B230214N19Rik,
B230214O09Rik, B930025B16Rik, B930053N05Rik, Baz1a, Bbx, BC023969, Bcl2, Bst2, C130034I24Rik, C630016I17Rik, C77673, C79607, Cactin, Calhm6, Carmil1, Casp4, Ccdc25, Ccnd2, Ccnl1, Ccrl2, Cd274, Cd2ap, Cd300lf, Cd69, Cd86,
Cep15, Cep57, Cgas, Chac2, Chd7, Cmpk2, Cnot6l, Cox18, Csprs, Cxcl10, Cxcr5, Cybb, D030002E05Rik, D10Ertd709e, D130062J21Rik, D130084N16Rik, D19Ertd409e, D230019N24Rik, D230040J21Rik, D2Ertd93e, D3Ertd740e, D5Ertd798e, D5Wsu152e, D930050J11, D9Ertd306e,
Daxx, Dctd, Ddx24, Ddx60, Dhx58, Dll1, Dnajc15, Dtx3l, E330018D03RIK, Ehd3, Eif2ak2, Eif5a, Eppk1, Epsti1, Erh, Esf1, Etnk1, Evi2a, Gapdh, Gbp10, Gbp2, Gbp2b, Gbp3, Gbp6, Gbp7,
Gbp8, Gm11772, Gm19816, Gm20274, Gm20559, GM2397, Gm2590, Gm5817, Gm7609, Gm8096, Gm9706, Gnl3, Gns, Gpr171, Gtf3a, Gvin1, Gypc, H2-Q8, H2-T22, H2-T24, Haspin, Hba-a2, Hck, Hcls1, Hectd1,
Heg1, Herc6, Hes1, Hk2, Hmgn3, Hook2, Hsh2d, Hsp90ab1, Idi1, Ifi202b, Ifi203, Ifi204, Ifi205, Ifi209, Ifi211, Ifi213, Ifi27l2a, Ifi35, Ifi44, Ifi44l, Ifi47, Ifih1, Ifit1, Ifit1bl1, Ifit2,
Ifit3, Ifitm3, Igtp, Iigp1, Il12rb1, Inpp1, Inpp4b, Irf1, Irf7, Irf9, Irgm1, Irgm2, Irs2, Isg15, Isg20, Isyna1, Kars1, Lap3, Larp1, Lcor, Lgals3bp, Lgals9, LOC100503146, LOC100503923, LOC100505062,
LOC100505088, LOC552902, LOC552906, LOC640746, LOC664787, Lpar6, Lpxn, Ly6a, Lyn, Mad2l2, Mbd3, Mcoln3, Mitd1, Mlkl, Mndal, Mpeg1, Mreg, Ms4a6d, Msn, Mx1, Mx2, Mybbp1a, Mycbp2, Nmi, Naa15,
Naa25, Nampt, Nceh1, Nit2, Nlrc5, Nmral1, Myc, Nop58, Nt5c3, Oas1a, Oas1b, Oas2, Oas3, Oasl1, Oasl2, Ogfr, Nrp, Pakap, Parp10, Parp11, Parp12, Parp14, Parp9, Pgd, Pgls,
Phf11d, Phip, Phxr4, Pi4kb, Pkib, Plac8, Pld3, Pmepa1, Pml, Pno1, Pnpt1, Ppa1, Ppm1k, Ppp5c, Ppp6r1, Prmt5, Psmb9, Psme2, Ptges3, Pus3, Pus7, Ranbp1, Rasa4, Rasgef1b, Rbm39,
Resf1, Rfc3, Rigi, Rilpl1, Rnf213, Rnf216, Rnps1, Rsad2, Rsl24d1, Rtp4, Rundc3b, Samd9l, Samhd1, Sap30, Scand1, Serpina3g, Setdb2, Sfxn2, Sgcb, Sidt1, Slc25a22, Slc28a2, Slfn1, Slfn2, Slfn5,
Slfn8, Slfn9, Smc1a, Smchd1, Smg7, Socs1, Xdh, Sp100, Srm, St6galnac4, Stat1, Stat2, Stip1, Svbp, Tasl2, Tcf4, Tcof1, Tdrd7, Tent4a, Tespa1, Tgif1, Tgtp1, Thrap3, Tlr3, Tlr7,
Tmem184b, Tnfsf10, Tomm40, Tor1aip2, Tor3a, Tpst1, Trafd1, Treml6, Trim14, Trim21, Trim30a, Trim30d, Trim34a, Tut4, Uba7, Ube2l6, Ubr4, Usp18, Usp25, Vars1, Vcpip1, Vmn2r84, Vps54, Xaf1, Xpnpep3,
Xrn2, Zbp1, Zc3h13, Zcchc18, Zcchc2, Zfp365, Zfp800, Znfx1, Zup1

Down-regulated or lower (241):
Csrp2, Pcmtd2, Rdh12, Ctsh, Rps6ka5, Runx2, Ehbp1l1, Acyp1, Ccdc28b, Gltp, 4833438C02Rik, Cmas, Gimap3, Pink1, Gabarapl1, Ift20, Selenop, Ap1m2, Abca7, Btd, Vat1, Bpifa2, Cdc42bpg, Rrm2, Gm8615,
Fosb, Cd209d, Bicra, Lgalsl, Polr3gl, Lifr, Atp10d, Uqcc5, Rgs13, Emp3, Vamp8, Emc2, Hhex, Acot10, Rab33b, Lgals3, Sptssa, 4732423E21Rik, Agl, C9orf72, Klhdc1, Mrps34, E330020D12Rik, Atg16l2, Eaf2,
S1pr4, Rgs1, Slc36a4, Cpt1a, Piezo1, Kctd12, Sbk1, Bbs9, Crip3, Cox7a2l, Acadvl, 4930532J02Rik, Tubb2b, Ttyh3, Hmces, Klhl14, 5031439G07Rik, B930098A02Rik, AI448984, Hnrnph3, Cd68, Dhrs3, Gpr155, Ifi27, Polg2,
Pirb, 1810010H24Rik, Usf3, Gcsam, Sgk1, Ppp1r8, Itgb7, Cd200, Arl6ip5, Clec10a, Upb1, Chdh, Ighg, Ccpg1, Hsd17b10, Gprc5b, Slpi, Aicda, Zmat3, Dusp1, Smim5, H2az2, Phlda1, Gucd1, Cdh1,
S1pr2, Slc16a7, Hpse, Pacs1, Tcp11l2, Prmt2, Ighg1, Atp1b1, Cep19, Ptgr1, Serinc5, 4930426D05Rik, Neil1, Phpt1, Oard1, Slc35d2, Ccdc112, Trpv2, Gsn, Cdc25b, Jchain, H2bc21, Lppos, Myadm, Klra17,
Neat1, Pglyrp1, Igip, Pira2, Gad1, Dpm3, Mical1, H1f2, Gadd45g, Ccnb2, H2bc4, Higd1c, AI504432, H2ax, Rasa3, Crisp3, Tsc22d1, Myo1g, Antxr2, Tdp2, Pltp, S100a13, Unc13d, 4933426B08Rik, 2610008E11Rik,
Prelid3b, Ssna1, Ank, Rassf6, Gm11346, Trip6, Frat2, Wfdc17, Zfp326, Klk1b27, Aldh6a1, Siglech, Myo1f, Tyrobp, Shcbp1, Gm14434, Pfn2, 2010004M13Rik, Fos, Xkrx, B330016D10Rik, Fmnl2, Supt4b, Hexb, Smpdl3a,
Cdca8, Cpm, C79468, Ndc80, Tmem163, Stmn1, Lrrc8c, Znrd2, Cd7, Zhx2, Vim, Pde2a, Eml3, Klf2, Prkaca, Ddb2, Dynlt1a, Mki67, Scarb1, Rasl11b, Igsf8, Gmnn, Appl2, Spns2, Map2k6,
Manba, Csf2rb2, Zfp810, Capns1, Selplg, 1110018F16Rik, Unc5cl, Anxa5, Cd55, Grap, Itgax, Pafah1b3, Ppm1m, Il4i1b, Cst3, Alox5ap, Gadd45a, 2610306M01Rik, H4c3, Hmgb2, Pcif1, Gpx1, Smco4, Tuba1a, LOC100504348,
Gmfg, Lrrc8b, Acot9, Dusp4, Arrb1, Rhob, Cnksr3, Flna, Klk1, Lactb, Fyb1, Zfp775, Gpr137b, Pcp4, 2010320M18Rik, Klrd1

Study: GSE3203
